Omipalisib Pi3K Mtor Signalling GSE143462 1
Homo sapiens, Enrichr library RNAseq Automatic GEO Signatures Human

Study: GSE143462
Set type: genes differentially expressed between conditions of a GEO RNA-seq study

Up-regulated or higher (250):
MXD4, BFAR, PIM3, MMP13, ADGRF1, HLA-E, PPOX, SPSB3, UBC, STAT2, MRNIP, RICTOR, KLF6, CBLB, PNPLA7, TK2, FOXK1, UBALD2, GRAMD1C, MMP12, FAM3C2P, NATD1, CLIP2, RIOK3, YPEL3,
TNS4, ATOSA, FLCN, MEGF6, THBS3, HBP1, RP11-437B10.1, ING4, NBR1, CAMK2N1, LBHD1, GRB7, UBE2H, INPP5K, FBXO32, EXT1, DCLRE1C, SPRY1, GPRC5C, BAG1, ZNF114, DNAAF9, BCL10, DTX3L, ITPRIPL2,
ZC3H4, CCNG2, ERV3-1, ARVCF, SGK1, PNPLA2, ABTB1, GAB2, AKAP12, STON1, KIF13B, ZNF688, MAU2, PIM1, FOXO4, PDCD4, IRS2, CD55, DUSP10, OPTN, DPH1, PDK2, GLUL, PLEKHG3, EGFR,
OSMR, IL6, PLAU, PPL, ELAPOR2, WDR45, LRRC37A4P, OGA, TIMP3, SNHG32, FNTA, RFX3, ANK3, HYAL1, YPEL5, PGM2L1, OSGIN1, TTC17, MAFF, ETS2, FAM3C, FAM110C, KLF3, KDM5B, CITED2,
PTK6, ARHGEF28, MT1E, FOSL2, NPAS1, APOLD1, CEBPD, SLC12A6, NMRK1, PTHLH, SIX5, ATXN7L1, RRN3P3, SMAD3, TP63, IL17RD, MMP3, AAMDC, PLXNA3, PERP, LRRC75A, PGF, AHNAK2, CCNDBP1, KRCC1,
TRIOBP, KLF7, FNIP1, AC141586.5, MXI1, PCNX2, SERINC1, ITGB4, IQGAP3, REPS2, SQSTM1, LRRC75B, CLEC2B, ZNF581, CCDC28A, TRIM4, CDK19, PCMTD2, CTDSP2, CCNI, ZNF517, PPP1R15A, NFATC4, ALDH6A1, MARF1,
TUBA1A, ZNF117, ITPKC, YPEL2, GPRC5A, TCP11L2, RGL2, ADGRE5, DUSP6, PIK3IP1, APH1B, KCNN4, KIAA1217, SLC35E2B, HDAC5, TMC7, SDCBP, ADGRV1, ANKHD1-EIF4EBP3, BACH2, PTGES, SMPDL3A, MMP1, PBXIP1, AFF1,
RALGDS, HES2, IGF1R, MYADM, SERPINE1, WASHC2A, RNF19B, RP11-903H12.5, CDH5, CREBRF, PNRC1, DSG3, SYT1, FAM107B, WASHC2C, AGO4, SYNE2, HDAC9, ITGA2, F2RL1, IFI16, DENND3, BRD8, CTDSP1, PARP4,
ATG2A, PPP4R1L, ST6GALNAC2, SVIL, OTUD1, KLHL24, DSP, TGIF1, GABARAPL1, REEP4, ZMYND8, IRAK2, PGAM2, SAT1, STX1A, F2R, KANSL1, CEMIP, SLC2A3, TFAP2C, WASF2, SLC24A1, DHRS3, EFNA1, WDR19,
TP53INP2, CITED4, PRSS16, STK10, TESK2, NDRG1, IRX4, PAQR8, MT2A, C22orf46P, OSER1, ERCC5, TNKS, TIPARP, LRRC37B, TRIML2, LBX2, DSC3, ZNF655, CALCOCO1, ARID5B, DST, INSR, COQ8A, MMP10

Down-regulated or lower (250):
ABCF2, ACLY, ACTB, ACTR1A, AEN, AHSA1, AIMP2, AK2, AKIRIN1, ALYREF, ANKRD2, ANKRD52, ARF4, ARPC5L, ASF1B, ATAD3B, ATG101, ATP5MC1, AURKAIP1, BRI3BP, BRMS1, C11orf24, C11orf98, C1QBP, CCDC86,
CCND1, CCND3, CCT3, CDC25A, CDC45, CDC6, CHAC2, CIAPIN1, CNDP2, CNOT9, COL4A1, COL4A2, CRY1, CSTF2, CTPS1, CYCS, DCTPP1, DDX24, DDX5, DHCR24, DHX30, DNAJA1, DNAJB1, DPH2, DYNLL1,
DYNLL2, E2F1, E2F2, EBP, ECE2, EEF2KMT, EFHD2, EHD4, EI24, EIF4A3, EIF4G1, EIF5A, ELAVL1, EMC8, ENTR1, FABP5, FAM86C1P, FEN1, FGFBP1, FKBP4, FLAD1, G3BP1, GALNT10, GARS1, GEMIN4,
GINS1, GINS2, GLRX5, GPT2, GRHL1, GRPEL1, GRWD1, H2AZ1, HCCS, HK2, HMOX2, HNRNPAB, HNRNPD, HSPA1A, HSPA1B, HSPA5, IDH1, IFRD2, ISG20L2, ISOC1, JMJD6, KLC2, KLHL18, KRT13, LARS2,
LETM1, LINC02693, LRRC20, LRRC59, LSM10, MAGEA3, MAGEA6, MAP7D1, MAPKAP1, MARS1, MARS2, MAT2A, MCM10, MCM3, MCM6, MED27, MFSD2A, MON1A, MPV17L2, MRPL12, MRPL14, MRPL17, MRPL34, MRPS12, MRTO4,
MYBBP1A, MYBL2, NACC1, NCS1, NDUFAF5, NDUFAF8, NDUFS6, NLRP2, NOL6, NOLC1, NOP16, NOP2, NOP56, NSUN2, NT5DC2, NTMT1, NUDC, NUP93, NXT1, PA2G4, PACC1, PARP1, PCNA, PFAS, PGAM1,
PGP, PHLDA2, PMPCA, PNO1, PNP, POLA2, POLR2L, POLR3K, POMGNT2, POP7, PPARGC1B, PPRC1, PREB, PRMT7, PROSER1, PRPF19, PRPS1, PSAT1, PSMB2, PSME3, PTGES3, PTPMT1, PUS1, PWP2, RAB5IF,
RAD54L, RANBP1, RBM12, RBM14, RELT, RFWD3, RNASEH1, RP3-461F17.3, RPS6KA4, RUVBL1, SDF2L1, SEMA7A, SENP3, SEPHS1, SERP1, SERPINH1, SFN, SIGMAR1, SKP2, SLC16A14, SLC25A11, SLC25A15, SLC25A19, SLC25A33, SLC27A4,
SLC29A1, SLC31A1, SLC39A3, SLC3A2, SLC7A5, SNRNP25, SNRNP40, SNRPA1, SRA1, SRM, SRPRA, SRRT, SRSF7, STIP1, STK40, STRAP, TBL3, TEDC2, TFCP2L1, TGM2, TIGAR, TIMM44, TIMM8A, TMEM109, TMEM177,
TOMM34, TOMM40, TOMM5, TOR3A, TRIM16, TRIM28, TRPM2, TTI1, TUBA1B, TUBA1C, TUBA4A, TUBB4B, UBE2G2, UHRF1, UQCRFS1, UQCRFS1P1, URB2, USB1, WARS1, WDR4, WDR62, WDR77, WWC1, YWHAG, ZNF488
